Organism: Homo sapiens
Source: Harmonizome dataset LINCS L1000 CMAP Chemical Perturbation Consensus Signatures
Set type: small molecule perturbation
Association: gene-small molecule associations by differential expression of gene following small molecule perturbation
Measurement: gene expression by L1000 assay

Increased expression (1):
- FAM162A (family with sequence similarity 162 member A)

Decreased expression (1):
SLC36A1

Set: BRD-K55139645
